Gene list: CRCGN011_HEPG2_24H:H03
Species: Homo sapiens
Database: Harmonizome dataset Carcinogenome Chemical Perturbation Carcinogenicity Signatures
Description: 2-aminoanthraquinone 9.85 um perturbation at 24 h in HEPG2 (Carcinogenome)
Set type: small molecule perturbation
Association: gene-small molecule perturbation associations by differential expression of gene following small molecule perturbation
Measurement: gene expression by L1000 assay

Increased expression (111):
- CIAO3 (cytosolic iron-sulfur assembly component 3)
- HERC6 (HECT and RLD domain containing E3 ubiquitin protein ligase family member 6)
- LCN2 (lipocalin 2)
- CCDC92 (coiled-coil domain containing 92)
- MYLK (myosin light chain kinase)
- PPARG (peroxisome proliferator activated receptor gamma)
- C2CD2 (C2 calcium dependent domain containing 2)
- EPN2 (epsin 2)
- E2F2 (E2F transcription factor 2)
- CARMIL1 (capping protein regulator and myosin 1 linker 1)
- MEST (mesoderm specific transcript)
- CXCL2 (C-X-C motif chemokine ligand 2)
- SLC27A3 (solute carrier family 27 member 3)
- MAP7 (microtubule associated protein 7)
- TIAM1 (TIAM Rac1 associated GEF 1)
- ADGRE5 (adhesion G protein-coupled receptor E5)
- RRS1 (regulator of ribosome synthesis 1)
- PFKL (phosphofructokinase, liver type)
- NMU (neuromedin U)
- PMM2 (phosphomannomutase 2)
- DYNLT3 (dynein light chain Tctex-type 3)
- ARHGEF4 (Rho guanine nucleotide exchange factor 4)
- PLSCR3 (phospholipid scramblase 3)
- NQO2 (N-ribosyldihydronicotinamide:quinone dehydrogenase 2)
- SSBP2 (single stranded DNA binding protein 2)
- TCL1B (TCL1 family AKT coactivator B)
- ANKRD46 (ankyrin repeat domain 46)
- LYPLA1-TCEA1 (LYPLA1-TCEA1 readthrough)
- DNMT3A (DNA methyltransferase 3 alpha)
- RAD51AP1 (RAD51 associated protein 1)
- BAX (BCL2 associated X, apoptosis regulator)
- PSG2 (pregnancy specific beta-1-glycoprotein 2)
- TPSAB1 (tryptase alpha/beta 1)
- GPATCH8 (G-patch domain containing 8)
- PLA2G4A (phospholipase A2 group IVA)
- CEBPZ (CCAAT enhancer binding protein zeta)
- RASL12 (RAS like family 12)
- RAB11FIP3 (RAB11 family interacting protein 3)
- HBB (hemoglobin subunit beta)
- ZNF395 (zinc finger protein 395)
- NRTN (neurturin)
- GGTLC1 (gamma-glutamyltransferase light chain 1)
- CCDC28A (coiled-coil domain containing 28A)
- ANTKMT (adenine nucleotide translocase lysine methyltransferase)
- ETHE1 (ETHE1 persulfide dioxygenase)
- IKBKE (inhibitor of nuclear factor kappa B kinase subunit epsilon)
- KREMEN2 (kringle containing transmembrane protein 2)
- ECI1 (enoyl-CoA delta isomerase 1)
- RAD50 (RAD50 double strand break repair protein)
- DCSTAMP (dendrocyte expressed seven transmembrane protein)
- HROB (homologous recombination factor with OB-fold)
- CRYBG1 (crystallin beta-gamma domain containing 1)
- GATA2 (GATA binding protein 2)
- DHX40 (DEAH-box helicase 40)
- DLX6 (distal-less homeobox 6)
- PSG5 (pregnancy specific beta-1-glycoprotein 5)
- NEUROG1 (neurogenin 1)
- KCNN1 (potassium calcium-activated channel subfamily N member 1)
- ALDH5A1 (aldehyde dehydrogenase 5 family member A1)
- KANK1 (KN motif and ankyrin repeat domains 1)
- DNM1 (dynamin 1)
- TERF1 (telomeric repeat binding factor 1)
- EPHA3 (EPH receptor A3)
- DCUN1D4 (defective in cullin neddylation 1 domain containing 4)
- HDAC7 (histone deacetylase 7)
- PLA2G2E (phospholipase A2 group IIE)
- LOC124906741 (sperm-associated antigen 11B-like)
- LUC7L (LUC7 like)
- LMF1 (lipase maturation factor 1)
- RFNG (RFNG O-fucosylpeptide 3-beta-N-acetylglucosaminyltransferase)
- IPPK (inositol-pentakisphosphate 2-kinase)
- TIMM17B (translocase of inner mitochondrial membrane 17B)
- CTNNBIP1 (catenin beta interacting protein 1)
- TENT4A (terminal nucleotidyltransferase 4A)
- GSTT4 (glutathione S-transferase theta 4)
- CHN1 (chimerin 1)
- ARHGEF18 (Rho/Rac guanine nucleotide exchange factor 18)
- SERPINB1 (serpin family B member 1)
- S1PR4 (sphingosine-1-phosphate receptor 4)
- TXLNG (taxilin gamma)
- ADCYAP1 (adenylate cyclase activating polypeptide 1)
- UNKL (unk like zinc finger)
- COX16 (cytochrome c oxidase assembly factor COX16)
- EHMT1 (euchromatic histone lysine methyltransferase 1)
- HBA1 (hemoglobin subunit alpha 1)
- HR (HR lysine demethylase and nuclear receptor corepressor)
- ROGDI (rogdi atypical leucine zipper)
- PDXDC1 (pyridoxal dependent decarboxylase domain containing 1)
- PRAMEF10 (PRAME family member 10)
- BORA (BORA aurora kinase A activator)
- CHRM3 (cholinergic receptor muscarinic 3)
- DSCC1 (DNA replication and sister chromatid cohesion 1)
- SH3GLB2 (SH3 domain containing GRB2 like, endophilin B2)
- ELSPBP1 (epididymal sperm binding protein 1)
- WFDC1 (WAP four-disulfide core domain 1)
- PCK2 (phosphoenolpyruvate carboxykinase 2, mitochondrial)
- KCTD11 (potassium channel tetramerization domain containing 11)
- EPN3 (epsin 3)
- SYF2 (SYF2 pre-mRNA splicing factor)
- MTERF3 (mitochondrial transcription termination factor 3)
- NUP62CL (nucleoporin 62 C-terminal like)
- PHB1 (prohibitin 1)
- WASF3 (WASP family member 3)
- MPP3 (MAGUK p55 scaffold protein 3)
- RNF186 (ring finger protein 186)
- LIN7C (lin-7 cell polarity scaffold C)
- ELP3 (elongator acetyltransferase complex subunit 3)
- CHODL (chondrolectin)
- MPZL2 (myelin protein zero like 2)
- MTX1 (metaxin 1)
- DPM3 (dolichyl-phosphate mannosyltransferase subunit 3, regulatory)

Decreased expression (61):
- CDC20 (cell division cycle 20)
- HSD17B11 (hydroxysteroid 17-beta dehydrogenase 11)
- KDM3A (lysine demethylase 3A)
- THAP11 (THAP domain containing 11)
- PPP2R3C (protein phosphatase 2 regulatory subunit B''gamma)
- IARS2 (isoleucyl-tRNA synthetase 2, mitochondrial)
- NT5DC2 (5'-nucleotidase domain containing 2)
- CCDC86 (coiled-coil domain containing 86)
- TRIB3 (tribbles pseudokinase 3)
- LAP3 (leucine aminopeptidase 3)
- ADI1 (acireductone dioxygenase 1)
- PCNA (proliferating cell nuclear antigen)
- GNAS (GNAS complex locus)
- ALDOC (aldolase, fructose-bisphosphate C)
- HEATR1 (HEAT repeat containing 1)
- BLCAP (BLCAP apoptosis inducing factor)
- RNF167 (ring finger protein 167)
- CEBPA (CCAAT enhancer binding protein alpha)
- GRWD1 (glutamate rich WD repeat containing 1)
- TMEM185B (transmembrane protein 185B)
- CHRNB1 (cholinergic receptor nicotinic beta 1 subunit)
- CD58 (CD58 molecule)
- SACS (sacsin molecular chaperone)
- OXA1L (OXA1L mitochondrial inner membrane insertase)
- SPCS1 (signal peptidase complex subunit 1)
- RFC2 (replication factor C subunit 2)
- UCK2 (uridine-cytidine kinase 2)
- ADCY7 (adenylate cyclase 7)
- HLA-DMA (major histocompatibility complex, class II, DM alpha)
- PSRC1 (proline and serine rich coiled-coil 1)
- ZDHHC7 (zDHHC palmitoyltransferase 7)
- ORMDL2 (ORMDL sphingolipid biosynthesis regulator 2)
- CCDC169-SOHLH2 (CCDC169-SOHLH2 readthrough)
- DCK (deoxycytidine kinase)
- PGC (progastricsin)
- UBL3 (ubiquitin like 3)
- WASHC4 (WASH complex subunit 4)
- TCFL5 (transcription factor like 5)
- BZW2 (basic leucine zipper and W2 domains 2)
- ZPR1 (ZPR1 zinc finger)
- MAGEA10 (MAGE family member A10)
- CAP1 (cyclase associated actin cytoskeleton regulatory protein 1)
- SLC35G2 (solute carrier family 35 member G2)
- FIBP (FGF1 intracellular binding protein)
- ARPC2 (actin related protein 2/3 complex subunit 2)
- EPM2AIP1 (EPM2A interacting protein 1)
- MARCHF7 (membrane associated ring-CH-type finger 7)
- MSN (moesin)
- GOLGA8F (golgin A8 family member F)
- JPT1 (Jupiter microtubule associated homolog 1)
- GFUS (GDP-L-fucose synthase)
- CHD8 (chromodomain helicase DNA binding protein 8)
- SPANXA1 (sperm protein associated with the nucleus, X-linked, family member A1)
- FAM216A (family with sequence similarity 216 member A)
- SOAT2 (sterol O-acyltransferase 2)
- IMPDH2 (inosine monophosphate dehydrogenase 2)
- IST1 (IST1 factor associated with ESCRT-III)
- ELOVL1 (ELOVL fatty acid elongase 1)
- STEAP3 (STEAP3 metalloreductase)
- LOC112694756 (uncharaterized LOC112694756)
- ALOX15 (arachidonate 15-lipoxygenase)
